# Tolmetin_NCI-H1573

Organism: Homo sapiens
Source: Harmonizome dataset Tahoe Therapeutics Tahoe 100M Perturbation Atlas
Set type: drug perturbation
Association: gene-drug perturbation associations by differential expression of gene following drug perturbation
Measurement: gene expression by RNA-seq

Tolmetin perturbation in NCI-H1573 cell line (Tahoe Therapeutics)

Increased expression (100):
- MYH9 (myosin heavy chain 9)
- ASPH (aspartate beta-hydroxylase)
- PLEC (plectin)
- PGK1 (phosphoglycerate kinase 1)
- HSP90AB1 (heat shock protein 90 alpha family class B member 1)
- HYOU1 (hypoxia up-regulated 1)
- EIF1 (eukaryotic translation initiation factor 1)
- TOP1 (DNA topoisomerase I)
- RPL3 (ribosomal protein L3)
- HNRNPA2B1 (heterogeneous nuclear ribonucleoprotein A2/B1)
- SRRM2 (serine/arginine repetitive matrix 2)
- RPS3 (ribosomal protein S3)
- CES1 (carboxylesterase 1)
- GRAMD1B (GRAM domain containing 1B)
- ARGLU1 (arginine and glutamate rich 1)
- PPP1R15A (protein phosphatase 1 regulatory subunit 15A)
- ANKRD10 (ankyrin repeat domain 10)
- HSPA8 (heat shock protein family A (Hsp70) member 8)
- MKI67 (marker of proliferation Ki-67)
- HNRNPU (heterogeneous nuclear ribonucleoprotein U)
- TXNRD1 (thioredoxin reductase 1)
- DSPP (dentin sialophosphoprotein)
- PABPC1 (poly(A) binding protein cytoplasmic 1)
- HNRNPH1 (heterogeneous nuclear ribonucleoprotein H1)
- RAD21 (RAD21 cohesin complex component)
- ACIN1 (apoptotic chromatin condensation inducer 1)
- RPL23 (ribosomal protein L23)
- KLC1 (kinesin light chain 1)
- HSPD1 (heat shock protein family D (Hsp60) member 1)
- ADAM17 (ADAM metallopeptidase domain 17)
- LAMB3 (laminin subunit beta 3)
- ANKRD11 (ankyrin repeat domain 11)
- UBE2O (ubiquitin conjugating enzyme E2 O)
- ECT2 (epithelial cell transforming 2)
- HNRNPA1 (heterogeneous nuclear ribonucleoprotein A1)
- MYOF (myoferlin)
- KDM3A (lysine demethylase 3A)
- USP9X (ubiquitin specific peptidase 9 X-linked)
- THSD4 (thrombospondin type 1 domain containing 4)
- DYNC1H1 (dynein cytoplasmic 1 heavy chain 1)
- NCKAP1 (NCK associated protein 1)
- ITGB1 (integrin subunit beta 1)
- TPI1 (triosephosphate isomerase 1)
- RPL4 (ribosomal protein L4)
- AHNAK (AHNAK nucleoprotein)
- EEF1G (eukaryotic translation elongation factor 1 gamma)
- TES (testin LIM domain protein)
- RUNX1 (RUNX family transcription factor 1)
- SHB (SH2 domain containing adaptor protein B)
- RBPJ (recombination signal binding protein for immunoglobulin kappa J region)
- RNF145 (ring finger protein 145)
- NPTN (neuroplastin)
- SLC38A2 (solute carrier family 38 member 2)
- SRSF5 (serine and arginine rich splicing factor 5)
- LANCL2 (LanC like glutathione S-transferase 2)
- CDC73 (cell division cycle 73)
- NUP58 (nucleoporin 58)
- OLA1 (Obg like ATPase 1)
- ATP13A3 (ATPase 13A3)
- NFE2L1 (NFE2 like bZIP transcription factor 1)
- PRKAR1A (protein kinase cAMP-dependent type I regulatory subunit alpha)
- CASC3 (CASC3 exon junction complex subunit)
- CENPF (centromere protein F)
- ITPRID2 (ITPR interacting domain containing 2)
- KDM6A (lysine demethylase 6A)
- RAD23B (RAD23 nucleotide excision repair protein B)
- BCAR3 (BCAR3 adaptor protein, NSP family member)
- SPTBN1 (spectrin beta, non-erythrocytic 1)
- CSDE1 (cold shock domain containing E1)
- SLC6A6 (solute carrier family 6 member 6)
- PM20D1 (peptidase M20 domain containing 1)
- YWHAE (tyrosine 3-monooxygenase/tryptophan 5-monooxygenase activation protein epsilon)
- TPM3 (tropomyosin 3)
- CAPZA2 (capping actin protein of muscle Z-line subunit alpha 2)
- NAMPT (nicotinamide phosphoribosyltransferase)
- CPNE1 (copine 1)
- TOP2A (DNA topoisomerase II alpha)
- PNN (pinin, desmosome associated protein)
- ROBO1 (roundabout guidance receptor 1)
- LIF (LIF interleukin 6 family cytokine)
- PPP2R2A (protein phosphatase 2 regulatory subunit Balpha)
- EIF3E (eukaryotic translation initiation factor 3 subunit E)
- TOP2B (DNA topoisomerase II beta)
- DDX5 (DEAD-box helicase 5)
- ZFC3H1 (zinc finger C3H1-type containing)
- SGO2 (shugoshin 2)
- SEMA4B (semaphorin 4B)
- SRSF1 (serine and arginine rich splicing factor 1)
- RPS15A (ribosomal protein S15a)
- RLIM (ring finger protein, LIM domain interacting)
- LPCAT2 (lysophosphatidylcholine acyltransferase 2)
- TSC22D2 (TSC22 domain family member 2)
- CALM2 (calmodulin 2)
- DHX15 (DEAH-box helicase 15)
- PJA2 (praja ring finger ubiquitin ligase 2)
- DYNC1LI2 (dynein cytoplasmic 1 light intermediate chain 2)
- DDX39B (DExD-box helicase 39B)
- USP7 (ubiquitin specific peptidase 7)
- NGLY1 (N-glycanase 1)
- LUC7L3 (LUC7 like 3 pre-mRNA splicing factor)

Decreased expression (100):
- GAPDH (glyceraldehyde-3-phosphate dehydrogenase)
- ERO1A (endoplasmic reticulum oxidoreductase 1 alpha)
- NDRG1 (N-myc downstream regulated 1)
- EGFR (epidermal growth factor receptor)
- EGR1 (early growth response 1)
- ARIH1 (ariadne RBR E3 ubiquitin protein ligase 1)
- SEMA3C (semaphorin 3C)
- DDX17 (DEAD-box helicase 17)
- CD55 (CD55 molecule (Cromer blood group))
- P4HA1 (prolyl 4-hydroxylase subunit alpha 1)
- BTG1 (BTG anti-proliferation factor 1)
- FTH1 (ferritin heavy chain 1)
- PHLDA1 (pleckstrin homology like domain family A member 1)
- ZMYND8 (zinc finger MYND-type containing 8)
- LDHA (lactate dehydrogenase A)
- LRP1B (LDL receptor related protein 1B)
- PITPNC1 (phosphatidylinositol transfer protein cytoplasmic 1)
- S100A10 (S100 calcium binding protein A10)
- TMEM165 (transmembrane protein 165)
- SEC31A (SEC31 homolog A, COPII component)
- GPRC5A (G protein-coupled receptor class C group 5 member A)
- JMJD1C (jumonji domain containing 1C)
- GOLGB1 (golgin B1)
- GBE1 (1,4-alpha-glucan branching enzyme 1)
- TANC2 (tetratricopeptide repeat, ankyrin repeat and coiled-coil containing 2)
- EFNA5 (ephrin A5)
- RAB1A (RAB1A, member RAS oncogene family)
- CAV2 (caveolin 2)
- TMSB10 (thymosin beta 10)
- MYO1E (myosin IE)
- IGFBP3 (insulin like growth factor binding protein 3)
- PTGS2 (prostaglandin-endoperoxide synthase 2)
- ANXA2 (annexin A2)
- RAB7A (RAB7A, member RAS oncogene family)
- BLZF1 (basic leucine zipper nuclear factor 1)
- MCL1 (MCL1 apoptosis regulator, BCL2 family member)
- CST3 (cystatin C)
- PHLDB2 (pleckstrin homology like domain family B member 2)
- SLC38A1 (solute carrier family 38 member 1)
- ZBTB20 (zinc finger and BTB domain containing 20)
- LMO7 (LIM domain 7)
- ACTG1 (actin gamma 1)
- CEACAM5 (CEA cell adhesion molecule 5)
- TMTC2 (transmembrane O-mannosyltransferase targeting cadherins 2)
- NFKBIA (NFKB inhibitor alpha)
- TPT1 (tumor protein, translationally-controlled 1)
- PDIA3 (protein disulfide isomerase family A member 3)
- OSMR (oncostatin M receptor)
- P4HB (prolyl 4-hydroxylase subunit beta)
- NFKBIZ (NFKB inhibitor zeta)
- POTEF (POTE ankyrin domain family member F)
- MON2 (MON2 regulator of endosome-to-Golgi trafficking)
- AKAP9 (A-kinase anchoring protein 9)
- ZNF638 (zinc finger protein 638)
- EGLN3 (egl-9 family hypoxia inducible factor 3)
- RAD51B (RAD51 paralog B)
- PTPN12 (protein tyrosine phosphatase non-receptor type 12)
- AGAP1 (ArfGAP with GTPase domain, ankyrin repeat and PH domain 1)
- PTEN (phosphatase and tensin homolog)
- USP34 (ubiquitin specific peptidase 34)
- NFKB1 (nuclear factor kappa B subunit 1)
- HMGA1 (high mobility group AT-hook 1)
- OFD1 (OFD1 centriole and centriolar satellite protein)
- CDCP1 (CUB domain containing protein 1)
- TNRC6B (trinucleotide repeat containing adaptor 6B)
- CXCL8 (C-X-C motif chemokine ligand 8)
- HLA-B (major histocompatibility complex, class I, B)
- FRY (FRY microtubule binding protein)
- MORF4L2 (mortality factor 4 like 2)
- GPHN (gephyrin)
- KDM2A (lysine demethylase 2A)
- CANX (calnexin)
- NPC1 (NPC intracellular cholesterol transporter 1)
- PKM (pyruvate kinase M1/2)
- FNDC3B (fibronectin type III domain containing 3B)
- FNIP1 (folliculin interacting protein 1)
- GRB10 (growth factor receptor bound protein 10)
- ANKRD12 (ankyrin repeat domain 12)
- STC1 (stanniocalcin 1)
- PTPRD (protein tyrosine phosphatase receptor type D)
- VEGFA (vascular endothelial growth factor A)
- USP53 (ubiquitin specific peptidase 53)
- SUMF1 (sulfatase modifying factor 1)
- PACS1 (phosphofurin acidic cluster sorting protein 1)
- PATJ (PATJ crumbs cell polarity complex component)
- LRBA (LPS responsive beige-like anchor protein)
- AGR2 (anterior gradient 2, protein disulphide isomerase family member)
- SOD2 (superoxide dismutase 2)
- BAZ2A (bromodomain adjacent to zinc finger domain 2A)
- SPAG9 (sperm associated antigen 9)
- ARF4 (ARF GTPase 4)
- ANKHD1 (ankyrin repeat and KH domain containing 1)
- GOLGA4 (golgin A4)
- ELF2 (E74 like ETS transcription factor 2)
- DOCK5 (dedicator of cytokinesis 5)
- NSUN6 (NOP2/Sun RNA methyltransferase 6)
- BPTF (bromodomain PHD finger transcription factor)
- ERC2 (ELKS/RAB6-interacting/CAST family member 2)
- CAV1 (caveolin 1)
- KRT7 (keratin 7)
